Organism: Homo sapiens
Source: Harmonizome dataset NIBR DRUG-seq U2OS MoA Box Gene Expression Profiles
Set type: drug perturbation
Association: gene-drug perturbation associations by differential expression of gene following drug perturbation
Measurement: gene expression by RNA-seq

Increased expression (1):
SYT4

Decreased expression (1):
RNASEH1

Gene set: AC-86-XI84_0.1uM
Dose=0.1uM (Novartis)
